Clonidine (hydrochloride)_PANC-1
Homo sapiens, Harmonizome dataset Tahoe Therapeutics Tahoe 100M Perturbation Atlas

Clonidine (hydrochloride) perturbation in PANC-1 cell line (Tahoe Therapeutics)

Set type: drug perturbation
Association: gene-drug perturbation associations by differential expression of gene following drug perturbation
Measurement: gene expression by RNA-seq

Increased expression (100):
MYH9 HNRNPA2B1 HSP90AB1 SUPT5H PTMA HSP90B1 RPS12 KTN1 HSP90AA1 RPS3 RPS2 AKAP12 NAP1L1 ANKRD11 HSPD1 KCNMA1 APLP2 INTS6 CENPF MT2A PLEC EIF1 PABPC1 DNAJC5 SET
B2M PLOD2 CALM2 HNRNPU SRRM2 TRIO HNRNPH1 RPL37A NPM1 SEPTIN9 MSN RPS17 ITGB1 RPL23 PRRC2C SPAG9 RPS8 TPM3 ANGPTL4 HSPA8 GOLGB1 ASPH TAF15 OGA PRKDC
HUWE1 DSCAM LUC7L3 BRD2 TOP2A PSMC4 DNAJA1 NFE2L1 SEPTIN7 PRELID2 HNRNPA1 RPL11 SPTBN1 RRM2 EIF3A TPR SMC1A CALR PNISR AFDN MCL1 CTBP2 VCL TPM2 MACF1
PTP4A2 RPL12 RPS19 RACK1 SMC4 RPL3 PPP6R3 PPP1R15A AP2B1 RPL26 HMGB2 RPL35A CANX RPLP2 TPI1 NASP CPNE1 SFPQ HYOU1 SF3B1 ENO1 PAF1 EPRS1 MYL6 CSNK1A1

Decreased expression (100):
GAPDH, VIM, RPS16, SERPINE1, ERRFI1, SCD, CD44, ZFP36, PHLDA1, THSD4, EGFR, TMEM123, RTN4, TM4SF1, ANXA2, CARD18, ITGA2, CTSD, SBF2, SLC35F3, TBC1D8, HSPG2, SEMA4B, ZNF780B, MAP1B,
EGR1, FHL2, CDCP1, TMEM41B, TAPBP, PLEKHG2, PTPN14, SEMA3C, IMMP2L, NPAS2, ACTG1, GPRC5A, FBXO17, ATP5F1B, FTH1, RAB7A, EEPD1, AFAP1, POTEF, TANC2, OSMR, UBE2R2, ABLIM3, ATG7, EHBP1,
NT5E, AKT2, PTEN, RAP1B, DGKD, MAP3K20, CBL, EPAS1, JMJD1C, HMGA1, ELL2, MEF2A, RASAL2, WASF2, MTHFD1L, CD59, PHF14, UBASH3B, PTBP3, ERO1A, F2RL1, PDE10A, CD109, RIN2, HMGA2,
ZMYND8, REEP3, BMAL2, ETS1, MBNL2, CD47, KPNB1, VMP1, MYADM, ZNF546, AXL, CDK19, H1-0, RPL39, WWTR1, GCNT2, PRKACB, ANKRD28, ANTXR2, DHX32, RPS24, NPC1, TMEM165, EFNA5, DPYSL2
